BRD-K98367403
Homo sapiens, Harmonizome dataset LINCS L1000 CMAP Chemical Perturbation Consensus Signatures

Set type: small molecule perturbation
Association: gene-small molecule associations by differential expression of gene following small molecule perturbation
Measurement: gene expression by L1000 assay

Increased expression (12):
APOLD1, PPIL6, LRIG2, YTHDF1, CFDP1, CTDSPL, TREM2, ENOPH1, CRYBB1, HRC, GPR4, TASL

Decreased expression (26):
- FBXO11 (F-box protein 11)
- MRPS2 (mitochondrial ribosomal protein S2)
- DLST (dihydrolipoamide S-succinyltransferase)
- QSER1 (glutamine and serine rich 1)
- MAGEC2 (MAGE family member C2)
- TAF15 (TATA-box binding protein associated factor 15)
- PPP3R1 (protein phosphatase 3 regulatory subunit B, alpha)
- CTAGE1 (cutaneous T cell lymphoma-associated antigen 1)
- KIF23 (kinesin family member 23)
- TRAT1 (T cell receptor associated transmembrane adaptor 1)
- PTGER2 (prostaglandin E receptor 2)
- VPS28 (VPS28 subunit of ESCRT-I)
- FZD3 (frizzled class receptor 3)
- PKD2L2 (polycystin 2 like 2, transient receptor potential cation channel)
- ANKRD7 (ankyrin repeat domain 7)
- SPACA1 (sperm acrosome associated 1)
- HTR1E (5-hydroxytryptamine receptor 1E)
- BAX (BCL2 associated X, apoptosis regulator)
- HTR1F (5-hydroxytryptamine receptor 1F)
- GINS3 (GINS complex subunit 3)
- TOPBP1 (DNA topoisomerase II binding protein 1)
- OR2B2 (olfactory receptor family 2 subfamily B member 2)
- IFNA2 (interferon alpha 2)
- RAD50 (RAD50 double strand break repair protein)
- AP1S1 (adaptor related protein complex 1 subunit sigma 1)
- POLR1F (RNA polymerase I subunit F)
